Organism: Homo sapiens
Source: Harmonizome dataset CM4AI KOLF21J CRISPRi Gene Perturbation Atlas
Set type: gene perturbation
Association: gene-gene perturbation associations by differential expression of gene A following perturbation of gene B
Measurement: gene expression by RNA-seq

Increased expression (253):
FRK, IFI35, IDO2, SCN2B, PPEF1, GPR22, CDHR2, TMEM215, CCDC121, MMD2, ZNF366, OPN1SW, CD8A, PPP1R14C, LAMA4, MYH7B, SLC26A9, HSD3B7, ACTL8, C17orf107, FAM229A, TNFRSF19, VCX, CCN6, ANKRD42-DT,
CLC, PLA2G2A, GPR150, PHOX2A, ADARB2, LAPTM5, FOXA2, MILR1, CAMK4, INHBC, FGF21, SLC5A7, MUC6, OR52A5, IZUMO3, GFRA3, SERPINE3, RIMBP2, PARP10, ACOT12, CRIP2, S100A1, SETSIP, TREML2, ADH6,
PRDM13, PTGS1, PODNL1, RGPD3, ARPP21, OR2AG2, DSG3, PAX5, PECAM1, DIRAS2, MFAP5, FCRL5, LYNX1, LYZL6, SLC9C2, PRR22, FFAR2, FAM90A12, SEPTIN14, GBP2, ZAR1, CD300LF, GPR35, TRPC7, SPIB,
STX11, FMO2, NECTIN2, MYORG, DERPC, C17orf113, ZNF593OS, MINDY4B, CFAP299, TENT5D, MPIG6B, CCDC187, MATCAP2, VEGFD, GIPR, APOBEC3H, SLC45A2, FAM178B, CATSPERD, CALCA, SCN10A, TSGA10IP, IRF8, GGTLC1, RHOXF2,
APOBEC4, PIWIL3, CLDN22, RPL21, DOK2, LY6K, ZNF705D, SYT15, DYNAP, DLK1, TIMD4, CNTFR, CD300E, CD80, OPTC, CCL27, EDN3, KLHL1, S100Z, GOLGA6B, CAGE1, DRD2, KCNN4, FNDC1, EBF2,
APOL4, FZD1, DMTN, DHRS7C, GPR50, FCN3, KRT17, LRRC32, KLK2, IL1B, THBD, QRFP, INSL6, ARHGAP40, MGP, C1orf185, TTC22, GOLGA8N, CCDC170, LRRC24, AKR7A3, NOBOX, P2RX3, SIAH3, GTF2A1L,
ASTL, PABPN1L, PTPN22, TG, GFRAL, GPR61, UPK1B, TEX35, NLRP5, AOC1, RTP3, ZNF396, OR1G1, KCNK15, GPRC5D, OR51I2, BTBD19, PCDHGA11, CLEC2B, FOXP3, APOA1, PRSS22, RBP4, AMIGO3, SLC22A6,
RAVER2, PF4V1, VOPP1, SLC47A1, FOXL2, NDUFB11, TOMM40, RAG1, CENPV, LMAN2, SORT1, TMEM167A, PLPPR5, EXOSC7, COPS7A, CDH7, MCUR1, NUDT4B, LRRCC1, FHIP1A, UQCRQ, ZNF460, HMGN2, TMC6, UNC13B,
NPIPB15, SLC23A3, RPS6KB1, NPEPPS, SLC1A4, VPS50, SH3KBP1, BUD23, SYNGR3, ATP13A2, INSYN2B, WWP1, NUDT16L1, HAX1, RNF24, ARHGEF5, SPATA7, PMVK, ARFGEF3, KCTD3, CEBPZOS, ETAA1, MARCHF11, TMEM35A, LUC7L2,
IDNK, MTIF3, ING2, EIF3M, ZBED4, AGFG1, CLUH, GGA1, MCF2L, DDIT3, ANKRD31, APOBEC2, CLEC4A, TRIM73, TNKS, GIN1, HMGB3, MRPL41, FAM222B, UBE2O, TTYH1, CEBPG, RRP15, SUCO, CEP131,
HS3ST4, SNAPC2, MCM2

Decreased expression (110):
RHEBL1 C3orf18 HOGA1 FAT2 ZFP57 FAM167B CD5 VWC2L TBX22 BTNL2 NR1I3 TMTC1 IQCJ CD36 RGPD5 DNAH2 ZNF555 NFKBIL1 IQCC CNBD1 CCDC7 DACT2 FAM163A ULBP3 SIDT1
RPGRIP1 MINDY1 NOTCH4 IGIP GLYATL1B LINC02560 LIPT2-AS1 CSGALNACT1 STAC2 RBM20 LEF1 TNFRSF25 SERP2 SEMA3B PTH2R SPAG4 PTH COL13A1 NRN1L CADM4 RFC3 FMO4 ARHGAP23 SULT1A1 ZCCHC3
IGF2BP1 GPRC5C NPR2 LCP1 USP6 CTNNBIP1 TEAD3 SHISA2 CRYM NTAN1 IKZF3 SNAI1 XYLB GLRA1 UQCRHL ADRA2C EYA4 ITGB1BP2 ITIH5 KLHL7 MINPP1 SLX4IP ARHGDIG SPMIP4 LGR6
LHX8 NSUN6 SLC27A5 IFIT5 GNA11 RMI2 TRIM38 ASPN ZNF740 ATP5MF KIF5C PTDSS1 COL9A1 COL4A2 TUFT1 UBTD1 PTPRA HS6ST2 CYTH3 HTATSF1 NAA25 HACE1 DESI2 SIK3 SCARB2
SNURF MYL12B SPDL1 DYNC2I2 ZC3H12B SMO CENPE CNBP TESMIN DNAJB12

Set: RGMB
repulsive guidance molecule family member b. RGMB is a glycosylphosphatidylinositol (GPI)-anchored member of the repulsive guidance molecule family (see RGMA, MIM 607362) and contributes to the patterning of the developing nervous system (Samad et al., 2005 [PubMed 15671031]).[supplied by OMIM, Apr 2009] (NCBI Entrez Gene Database, 285704)
